Organism: Homo sapiens
Source: CM4AI KOLF21J CRISPRi Gene Perturbation Atlas, Harmonizome

Up-regulated genes (221):
ABCC2, ADAMTS6, ADH6, AGR2, AKAIN1, AKR7A3, ALG1L2, ALMS1, ALS2CL, AMHR2, ANKH, ANKRD61, APOA1, APOBEC3H, AQP12A, ARHGDIG, ARHGEF38, ATP23, AZIN2, B3GALT1, B3GNT8, B4GALNT2, BAHCC1, BCL7C, BCO1,
BMAL2, BRME1, C10orf90, C8orf74, CALY, CBLN3, CCDC102A, CCDC166, CCDC178, CD200R1L, CD80, CDS2, CELA3A, CELF6, CFAP99, CHRNB3, CHST12, CIMIP6, CLEC4A, CLEC4C, CLEC9A, CLIC5, CPED1, CPLX1, CRH,
CRHBP, CRIP2, CSMD3, CYP27C1, CYP2C18, CYSRT1, DDX4, DNASE2, DPEP2NB, EDN3, EIF2AK2, ERFE, F10, FAM167A, FAM240C, FGF20, FMN1, FMR1NB, FPR2, GABRD, GABRR3, GALR1, GBP3, GBP6, GCKR,
GGN, GOLGA6C, GPR108, GPRC5A, GRHL3, GRIN1, GSTT2, GSTT2B, H2BC12, HCRT, HLA-DOB, HPGD, HPGDS, HPSE, HRG, HSPA1L, HTR6, HYAL1, IFIT2, IL31RA, IL4, IL5RA, IRAK1BP1, IRX5, ITK,
KCNA6, KCNH1, KCNRG, KIF27, KLF4, KLF9, LMTK2, LOC107986837, LOC112694756, LOC124909439, LPAR5, LRMDA, LY6H, MAFK, MAN2B2, MEIG1, MEIS2, MMP10, MMP25, MTA3, MYBPHL, MYH14, MYO16, NBPF8, NCF4,
NDUFA3, NEURL3, NFIX, NFKBID, NME8, NOBOX, NPIPB7, NRROS, NT5C2, NUCB2, OR2A25, OR2B6, OR56B2, OSGIN1, PADI6, PARP1, PCDHA2, PCDHB13, PCDHB4, PCDHGA12, PDILT, PGAM4, PIK3R6, PLET1, PLIN4,
PMP2, PNCK, PPP1R3C, PRAM1, PTGER1, PTGER2, PTK6, PTPN1, RASD1, RBMX, REP15, RFPL2, RSAD2, SAMD5, SCNN1A, SERPINB11, SESN2, SETD9, SH2D7, SHISA3, SIX1, SLC22A11, SLC23A3, SLC28A2, SLC46A3,
SLC4A9, SLC5A9, SMTNL1, SOSTDC1, SPAAR, SPACA5, SPAG8, SPARCL1, SPIN3, SPMAP2L, SPMIP10, SRC, SS18L1, STMN4, STOML1, TBX10, TCERG1L, TEAD3, TEX101, THTPA, TLR1, TMDD1, TMEM132D, TMEM144, TMEM31,
TMPRSS11F, TMPRSS13, TNFRSF10C, TNFSF13, TNFSF4, TNNI1, TPH1, TPPP2, TRAF3IP3, TRAPPC6B, UBQLNL, USP18, UTS2R, WEE2, YTHDF2, ZFYVE16, ZNF454, ZNF518B, ZNF532, ZNF543, ZNF846

Silenced gene: GCH1
